Organism: Homo sapiens
Source: Enrichr library Sciplex Drug Perturbation Signatures 2025
Set type: genes differentially expressed after treatment with a drug or compound
Resource: https://jaspar.elixir.no/

Up-regulated or higher (500):
TIMM13, PDXK, NCOA6, PPA1, PARD6B, TOP6BL, B4GALT1, PRKAG2, GSN, STXBP5, SCNN1B, NAA25, UBE2H, CTSB, NEK1, ADAMTS10, SCARB1, DSPP, SLC2A14, RNF115, DCBLD2, MAVS, SLC45A4, ATP10A, CHD6,
ERRFI1, FSTL3, BIRC3, RBM39, EMP1, AHNAK2, EZR, SMIM14, EEA1, KANSL1, MAP4K3, TUT4, NFE2L1, WDR43, LAMA5, VSTM2L, CCND3, ANGPTL4, DENND1B, HMGCS1, ADGRL1, DUSP12, ST3GAL5, CD38, DDB1,
S100P, MGA, TTC7A, TCP11L1, RAPGEF2, MFGE8, MDH2, HSD17B12, UQCRH, SDHB, TMSB4X, NRG2, ABLIM2, WWC3, CIDEC, SSBP2, BFAR, LDHB, MT1X, MGST3, OTULINL, MCL1, ANAPC2, DHCR24, LACTB2,
CCDC80, ARHGAP24, AAMDC, SREBF2, ACACB, DPP8, DNAAF9, NEK9, PPL, MAP2K2, DENND4C, GFOD1, A4GALT, ZNF609, PLEKHA7, ZNF207, SDK2, KIAA0232, CST1, ELOF1, ACTN4, YME1L1, UTRN, PHLDB2, SET,
COBLL1, EMC4, P3H2, IQGAP2, MKRN1, UBAP1, LURAP1L, FNBP1L, DOCK9, ANXA11, GLDC, TMSB10, PSMB6, ANKRD27, TGM2, CUEDC1, PHF20, NDUFB9, C3, NRCAM, GNPDA1, LAMB3, MYL6, UNC5B, FIG4,
CAP1, KLF6, RBM20, MMP24, SPDYA, IGFBP4, PLCE1, ANXA8L1, ATP1A4, ZFAND5, KRT8, PSMF1, SSH2, STAT1, KRT18, CORO1C, MED15, TIPARP, CD151, BLCAP, NUAK1, B4GALT5, HGD, ATP5PF, NRP2,
TMEM245, GET3, PIAS1, ABTB2, BCL2L1, FGA, HSD11B2, PIK3C2A, SNAP29, ITGB4, MANBA, KLHL24, ST3GAL1, ANKRD28, ECI1, CLIP4, GTF2IRD1, RPS14, CD59, AKAP12, VWA8, GLS2, DPYD, NNMT, DOCK4,
HDAC8, PYGB, PRKAR1B, AKAP9, WWC2, ELOVL5, PLXNB2, COL4A3, UBE2E2, THSD7A, NFIA, INTS1, HSPBP1, RDX, DNAJC15, JAK1, LDLRAD3, UQCRQ, FGD6, STK39, PLXNA2, CD109, SMIM44, PPDPF, KLHL29,
ZNF281, ANKRD11, CEP70, ABHD12, MRTFA, PDLIM1, ANXA2, YY1AP1, SLC22A5, SRGN, SYNE2, SHOC2, DNAJB1, TMEM106B, S100A10, SERPINA3, MAP2K1, STOM, FRMD3, LCLAT1, PTPRG, MAP4, RABGAP1L, ZYG11B, ABL2,
DYNC2I1, MAOA, MYOF, ACSS2, DCAF4, FAM135A, GIPC1, ADGRG6, SFTPA2, FZR1, EIF3H, ARRDC2, TSC22D1, STIM1, PACSIN2, TTC19, PTPRM, GOLPH3, MDN1, NFKBIA, GRAMD1A, ENSA, NCOA4, TRAM2, TMEM164,
GPAT3, MGST1, PDK4, AP2A1, VEZT, SLC25A13, HSPA5, TMCC1, BAZ1A, CHKA, LLGL2, EIF2S3, CLMN, PPARG, COX4I1, IPMK, LMAN2, HECTD1, CDC42BPB, CHORDC1, PTPRN2, RNF145, THRA, ATP5F1B, ATP2A2,
AREG, RTCB, MLXIP, PTPRJ, NDUFS1, ZNF655, SUPT4H1, BNC2, TMED10, OPN3, TRIP4, AHNAK, WWC1, KRT81, WNK1, MTOR, MAML2, CSNK1A1, ALDH2, UQCR11, GALNT18, MFSD12, NAMPT, LDHA, EIF3K,
ANXA1, PISD, TNS4, NCOR2, SRGAP1, IQGAP1, ACLY, FGB, KIF13B, HSPB1, MAPK8IP3, TBC1D8, CHPT1, PXDN, ERGIC1, NDUFS6, LIMCH1, PTK2B, C1RL, PLEC, AGTPBP1, PPP1R12A, AKR1C2, TANC2, MBNL1,
TBCA, NSMCE2, ENO1, PCSK6, PGRMC2, CDC42EP3, PUF60, CAV1, PTPRK, RLIM, ULK2, SLC39A14, AFF1, CDH17, FOXP1, ILRUN, PCLO, RPH3AL, SLC7A7, CALD1, SYBU, EIF3I, CTSD, SHROOM3, DENND4A,
GREB1L, CTNNA3, HOMER2, MEGF9, ARRB1, SEL1L3, ZHX3, SPG11, FCHO2, CUL2, HPCAL1, RPL27, TRIO, TOX4, ELL2, KRT7, CALM1, AGPAT3, EMP2, VCL, ACSL1, SLC22A3, GRID1, ALDH3B1, TFCP2L1,
TSKU, MAML3, THRAP3, COL4A4, MMAB, AKAP13, NEDD4L, MGLL, ACTN1, TAOK3, FGG, BTBD2, FLNB, PON2, FOXO3, ABHD2, HERC1, SUCLG2, TNFRSF1A, YAP1, SGPP2, TP53I3, MSN, SCMH1, KYAT1,
DHX32, ATP5F1D, ZMYND8, SLPI, PLPP1, PSME4, PROCR, GLIS3, TRIR, COXFA4, FBXO11, CPM, KANK2, RPUSD3, CAPN2, ARPC5, NDFIP1, TPI1, STARD13, KLHDC4, ABTB3, HPGD, IGF2BP3, SKIL, ZBTB20,
HIPK2, IL18, PPP1R14B, USP9X, NUBPL, KLF7, CPEB4, NCOA3, FAM222B, TSG101, CORO2A, ZBTB43, PITPNC1, ATP6V1D, CLASP1, FKBP5, EFR3A, PHKB, PRDX5, BCL6, KITLG, ELOVL1, DHRS3, DDI2, FOXO1,
NEBL, PDE7A, DYNLRB1, SPATS2L, DIAPH2, SPECC1, EGFR, BICDL1, DDIT4, WWTR1, MT2A, PTCD3, S100A4, PPP2CB, MYEOV, ARPC4-TTLL3, ZBTB38, MAP7D1, PTK2, EPB41L4A, PPIA, FASTKD1, PHYKPL, MUC1, ESYT2,
RCL1, ANKRD17, FGD4, NSMAF, PPARGC1B, PDZD8, RUSC2, GPRC5A, ADRA1B, TFDP2, DPYSL2, KANTR, SERPINE1, TPT1, PCDH9, BMP1, SUMF1, GPC6, CDC42SE2, NEDD4, DERA, S100A6, FMNL2, BLVRB, MNAT1

Down-regulated or lower (500):
ABCC1, ABCC2, ABCC3, ABCC4, ACBD6, ACTG1, ACTR2, ADAM17, ADCY9, AGAP1, AGFG1, AGO2, AGR2, AHI1, AKR1B1, AKR1B10, AKR1C1, AKT3, ALCAM, ALDH1A1, ALDH3A1, ALMS1, ANTXR1, AOPEP, AP2B1,
AP3B1, APP, ARHGAP12, ARHGAP18, ARHGAP26, ARHGAP5, ARID4B, ARIH1, ARL15, ARL4C, ASAP2, ASCC1, ASPH, ASPM, ASXL1, ATAD5, ATE1, ATP1B1, ATP2B1, ATP6V0A1, ATXN1, AUTS2, AVL9, BASP1, BAZ1B,
BCAS1, BCAS3, BCL11B, BDP1, BICD1, BIRC6, BLTP3B, BMP6, BMPR1B, BRAF, BRCA1, BRCA2, BRI3BP, BRIP1, BSG, C5, CA12, CACNA1D, CACNA2D1, CAMK2D, CANX, CARS1, CCND1, CCT4, CD44,
CDC27, CDK12, CDK6, CEACAM6, CELSR1, CENPF, CENPP, CERS6, CFAP44, CFH, CHST11, CKAP4, CKAP5, CLASP2, CLDN2, CLIP2, CLU, CMIP, CMSS1, CNKSR3, CNOT10, CNOT4, CNTN1, CNTNAP3, CNTNAP3B,
COP1, CPLX2, CPT1A, CRIM1, CRTC3, CSGALNACT1, CSNK2A2, CTBP2, CUX1, CXXC1, CYB5B, CYP24A1, CYRIB, DENND5B, DGKD, DHDDS, DIAPH3, DIP2B, DNM1, DNMT3A, DOCK5, DST, DTL, DYNC1H1, EBF1,
ECE1, ECT2, EDN1, EGLN1, EHBP1, EIF3A, EIF4G1, EIF4G3, EML4, EPHX1, EPRS1, ERC2, ETF1, ETV6, EVA1C, EXOC6, EXOC6B, FADS2, FAF1, FAM107B, FAM13B, FAM168B, FANCA, FANCI, FBXW7,
FCHSD2, FILIP1, FLNA, FN1, FNDC3B, FRAS1, FTL, FTO, FUT8, GABRB3, GALNT15, GAPDH, GATAD2B, GBE1, GCLC, GCLM, GCNT2, GFPT1, GLG1, GLYR1, GMDS, GNB1, GNG12, GOLGA4, GOLGB1,
GPATCH8, GPCPD1, GPR39, GPRIN3, GPX2, GRAMD1B, GRIN2D, GSE1, GSK3B, GSPT1, GSR, GULP1, H1-10, H2AZ2, HDLBP, HEATR5A, HEATR5B, HERC2, HERC4, HIBADH, HIF1A, HIP1, HMGA1, HNRNPA2B1, HNRNPUL1,
HSP90AA1, HSP90AB1, HSP90B1, HSPA9, IGF1R, IGFBP3, IGSF1, IKBIP, IMMP2L, INO80, IQCB1, ITGAV, ITGB1, ITGB5, JMJD1C, KANK1, KDELR1, KHDC4, KIAA1958, KIF11, KIF13A, KIF14, KIF18B, KIF2A, KIFC3,
KMT2A, KNTC1, KPNB1, KYNU, LGR4, LIMS1, LIPH, LITAF, LMBR1, LMNA, LMTK2, LPGAT1, LRMDA, LRP10, LRP6, LRP8, LRRFIP1, LUC7L, MACF1, MAP1B, MAP3K20, MAP7, MAPK1IP1L, MBTD1, MCM4,
MCM8, MCU, MED13, MED13L, MEF2A, MICU1, MKI67, MKLN1, MLEC, MLLT3, MORC4, MPG, MPHOSPH9, MSH2, MTHFD1L, MTMR12, MTUS1, MUC5AC, MUC5B, MUSK, MYADM, MYO10, MYO18A, MYO19, MYO1B,
MYO1D, MYO1E, NBEA, NCAPD2, NCAPG2, NCOA7, NCOR1, NECTIN2, NF1, NFAT5, NFATC3, NFE2L2, NFX1, NINL, NOP58, NPAS2, NPEPPS, NQO1, NRG1, NRIP1, NSD1, NSD2, NUCKS1, NUDCD3, NUFIP2,
NUMB, NUP107, NUP160, NUP210, ORAI2, OSBPL10, OSGIN2, PARD3, PATJ, PBX1, PCDHB16, PCM1, PCNA, PCNX1, PCNX2, PCSK5, PDE10A, PDE1C, PDE3A, PDE4B, PDE4D, PDE7B, PDE8A, PDGFD, PDIA3,
PDIA6, PDLIM5, PDSS2, PGM2L1, PHACTR4, PHF21A, PHGDH, PHIP, PIGU, PKP4, PLA2G4A, PLCB1, PLD5, PLEKHA5, PLEKHA6, PLEKHH2, PMEPA1, POLK, POU2F1, PPHLN1, PPP1R13B, PPP6R3, PRAG1, PRC1, PRKCA,
PRKDC, PRPF8, PRR11, PRRC2B, PSD3, PTBP3, PTGR1, PTPN12, PTPRA, R3HDM1, RAB10, RAD21, RAD51B, RAI14, RALGAPA1, RBFOX3, RBL1, RBM33, RBM47, RBM6, RBMX, RBPMS, RERE, RHOBTB1, RHPN2,
RIN2, RNF13, RNF19A, RNF213, RNF216, RNF38, RNF43, ROCK2, RORA, RPL13A, RPL23, RPL23A, RPL28, RPLP1, RPRD2, RPS11, RPS17, RPS19, RPS3, RPS8, RRBP1, RSRC1, SAP130, SEPTIN6, SERPINA2,
SETBP1, SEZ6L2, SH2D4A, SH3D19, SH3PXD2A, SHLD1, SHTN1, SIPA1L1, SIPA1L3, SLC12A2, SLC22A23, SLC23A1, SLC35F3, SLC39A11, SLC3A2, SLC7A11, SMAD2, SMAD3, SMC4, SMC6, SMG6, SMURF2, SNAP25, SND1, SNX6,
SPATS2, SPPL3, SQSTM1, SRBD1, SREBF1, SRPK2, ST6GAL2, STAG2, STAM2, STK24, STK32B, SUPT6H, SYNGR2, SYT1, TACC2, TAF15, TAF1B, TAOK1, TBC1D4, TBL1X, TCF12, TCF7L2, TESC, TGIF1, TGOLN2,
THADA, THSD4, TKT, TM4SF1, TM4SF20, TMOD3, TMPO, TNPO1, TNPO3, TNRC18, TNS3, TOP2A, TOPBP1, TP63, TPR, TRAP1, TRIM37, TTC28, TUBA1B, TUBB, TUBB4B, TXN2, TXNRD1, UACA, UBE2R2,
UBL4A, UBTF, UNK, USP32, VCAN, VIM, VMP1, VPS54, VSIG10, WDHD1, WDR12, WDR62, WWOX, XIAP, XPO1, XPO4, YWHAE, YWHAQ, ZC3HAV1, ZCCHC7, ZFHX3, ZFX, ZNF518A, ZNF638, ZSWIM6

Set: A549 TRIAMCINOLONE ACETONIDE 100NM 24H
